Organism: Mus musculus
Source: Enrichr library HDSigDB Mouse 2021
Set type: gene signatures collected for Huntington's disease research
Resource: https://www.hdinhd.org/

Genes (244):
Fpgs, Sars2, Cpsf4, Ncapd2, Arfgap1, Mtg1, Atp10d, Gfus, Nkpd1, Pced1a, Dgat1, Uckl1, Snd1, Rpusd3, Col9a2, Fchsd1, Pth1r, Hint2, Pik3ip1, Shroom1, Gmppa, Adamts20, Fah, Pola2, Prkn,
Atraid, Bcl7c, Cep131, Wdsub1, P3h4, Naga, Rprm, Ankrd39, Fam3a, Armc5, Nkx2-2, Cbx4, Mrgpre, Colgalt1, Eml2, Hps1, Tarbp2, Echdc2, Larp6, Cnnm3, Fahd2a, Vwa3a, Sox2, Neurl2, Radil,
Tbcd, Nrarp, Slx1b, Lig1, Eml3, Inava, Patz1, Atoh7, Tm7sf2, Asl, Ccdc13, Phf12, Mri1, Ambra1, Trpt1, Pias3, Shroom3, Fndc10l, Tspo, Ndst2, Nagk, Klhl36, Tnni1, Tmem203, Dync2i2,
Tmed1, Eno3, Faap20, Mus81, Slc50a1, Izumo4, Tcea2, Mblac1, Cd37, Top3b, Wwp2, Gm2a, Col6a2, Mlycd, Olig2, Pld4, Pcsk4, Miip, Aldh3b1, Pkdcc, Ctsf, Rnf135, Aloxe3, Arsa, Eef2k,
Baiap2l2, Zbtb22, Galns, Snapc2, Hes6, Mrpl2, Psmb8, Pigz, Dcxr, Srebf1, Sugp1, Usp30, Ccdc71, Pald1, Hexim2, Tmem125, Chchd7, Gtf2h4, Gstt2, Gpr25, Ppox, Zdhhc4, Plscr3, Fance, Foxq1,
Tmem219, Aspscr1, Hadh, Prrt4, Cldn5, En2, Dclk2, Gp5, Qsox1, Slc35b2, Trmu, Pccb, Fancg, Cbx8, Card19, Col5a3, Kptn, Antkmt, Hgh1, Puf60, Acox3, Tbl3, Ccdc106, Fkrp, Mpg,
Snhg20, Tfr2, Mif4gd, Wdr24, Dmap1, Bhlha9, Poll, Trem2, Unk, Apbb3, Alg1, Rab34, Ess2, Pabpn1, Traf4, Cdc42ep1, Snx32, Anapc5, Gpr62, Plvap, Mrps10, Lpcat2, Rnls, Coq9, Elmo3,
Abcb8, Firre, Tubgcp2, Trub2, Npr2, Unc93b1, Ctsa, Cdk5rap3, Fam181a, Tars2, Whamm, Dbndd1, Naaa, Vps16, Pigo, Brd2, Dhx34, Pofut1, Coxfa4l2, Ntn3, Dnase1l1, Tmem150a, Dennd6b, Wtip, Naa80,
Mzf1, Fgf22, Maged2, Tfap4, Ccdc166, Arrdc1, Rcc1l, Tap2, Cog7, Nrbp2, Ppm1m, S100a16, Rom1, Hook2, Preb, Dusp23, Ppp1r3f, Eefsec, Col2a1, Slc5a6, Amdhd2, Cbx7, Pnma3, Commd5, F12,
Slc44a2, Arhgap27, Coro1b, Coq8a, Apeh, Bckdk, Zc3h4, Mvp, Gfra4, Ankrd35, Thap3, Abhd11, Paqr6, Nudt17, Gas1, Tubg2, Tigd5, Tmem51, Rsrp1

Gene list: Cortex RNA M20 Module (Royalblue) PMID26900923
Study: PMID:26900923
